# BRD-K44921931

Organism: Homo sapiens
Source: Harmonizome dataset LINCS L1000 CMAP Chemical Perturbation Consensus Signatures
Set type: small molecule perturbation
Association: gene-small molecule associations by differential expression of gene following small molecule perturbation
Measurement: gene expression by L1000 assay

Increased expression (250):
RPL32, RPS10, CCL22, ALDH18A1, FOXC1, MRE11, NEK9, ATP7A, POLG2, SCARA3, COPZ2, LRBA, TRAF1, IFT22, RPS18, ANKRD26, DOCK1, CPD, CDR1, LTA, PDK3, MCCC2, UPF3B, MED12, MAP4K1,
PCMT1, TRIP11, EBI3, PDZK1, HLA-DMA, DDX52, SEM1, DUSP10, BATF3, SLC35E1, PAM, MN1, SLC7A6, CBR3, PTGIR, IFI44, DLX6, TGIF2, ANKFY1, WIF1, ADAM12, ELN, SLC66A3, SLC1A3, CA8,
BCL9, ZNF334, CTSC, LPCAT3, SCD, DNAAF11, LIMA1, ZNF587, MREG, ATXN1, HDAC3, TLK1, KCNIP2, IL21R, LOX, FNBP1, RAB9A, LTBP2, C1RL, ANKZF1, UPK1B, SLC34A2, MRTFB, CCL17, GMIP,
LY6G5C, SHOX, H2AJ, TBC1D2, ZFHX3, ITSN1, IL1R1, ME3, SERTAD3, CDK2, FBN1, TANC2, FBLN5, MCM3AP, TNFRSF8, HMGCL, ARL3, MXRA5, MATN1, MARCHF6, MMD, IFI44L, JPT2, DONSON, OSMR,
ANKRA2, SAP30, TSPAN1, VPS72, MCUR1, PAX2, NYNRIN, HTR2B, TMEM231, EEA1, STX17, MR1, BBOF1, TBC1D2B, TRIM5, ENDOD1, CROT, NPY6RP, AKAP13, MAVS, SOS1, BRAF, ANKRD17, DSE, FHOD1,
SLC4A7, CCDC6, SLC5A5, ISYNA1, LRRC32, MINDY2, BDH2, EFEMP1, THBS3, TSNAXIP1, ZHX3, KATNIP, QPRT, PSG7, ERICH1, SLC22A5, STRA6, ACSF2, MTOR, ZFYVE21, RHOBTB3, SLC39A8, SIX3, PAXIP1, CYP1B1,
CCZ1B, CAMKMT, MRFAP1L1, DNAH3, CEP55, H2BC15, RUNX3, CFH, RGS1, CD80, AP2B1, TULP1, DNAJC16, HIP1, GLT8D2, PIK3C2B, BMP1, RFTN1, PDE6G, LRCH3, ETHE1, MKRN3, ECH1, ALOX15, IRGQ,
LRP1, DYNC2H1, C22orf31, RARRES1, SLC2A10, FHIP2B, ZMYM5, GRAMD2B, TPBG, TMEM135, LPAR2, ARHGEF5, DUSP11, ABCG1, TRIM38, ATXN2, DHX58, WFDC2, PLAG1, ACACA, CP, TMEM131L, BPTF, VSIG4, MBIP,
DST, FTO, CGA, CARMIL1, PTPN13, MSH3, GLMN, F13A1, WBP11, TWIST1, ARHGEF3, GPX3, DDX60, XPC, RAB21, LAGE3, TPCN1, PLTP, SLC16A10, TMEM50B, HTRA2, SFTPA2, HOXC10, PODNL1, SLC35G2,
MAP1A, PTPRU, CELSR1, CCT6A, CUTC, SKI, CDK7, HNF1B, PIK3R3, SACS, FAM174B, DOCK2, NPAT, DNAJC12, MC1R, SERPING1, ABCD3, CASP6, DVL3, PIAS3, HOXA1, UBQLN2, TPGS2, PRPF40A, COL1A1

Decreased expression (248):
TLR8, CFL1, CYRIA, SLC17A6, KLF2, FCN1, CCL23, S100A6, AOAH, CTAGE1, S100A12, LILRA2, KCNV1, SERPINB2, MYH8, NLRP3, LHCGR, CYP7A1, SCAMP5, KCNB1, ELAVL4, XRCC6, ECHDC2, GRM7, H1-10,
ESM1, OTOR, TSPAN14, GGA1, PRSS8, ANKRD34C, NAA50, CCND1, IL1RN, TSPAN4, POU1F1, P2RY13, APOBEC3A, SERPINB1, DENND2D, H2AX, DPYSL4, ADGRA3, PEG3, SCGB1D1, EIF2B1, PIMREG, MOG, NME8, IGLL1,
DOC2A, PAX4, TUBA1B, LRRTM4, TJAP1, NR1I2, DYSF, ATG3, EIF3D, ZNF674, CDC34, TSBP1, ADCYAP1, MAP2K3, GSC2, MAST1, HS3ST3B1, GYPC, AMPD1, HTR2A, ELAVL2, CADPS, SRSF5, IFNA5, PEX5L,
LPA, ATP8A2, LDB2, RPRM, PCYT2, BPI, SERF2, DENND2A, ESD, LGALS2, FPR2, BMP8B, CLIC1, B3GALT2, FRMPD4, PADI4, TUBA1C, IL1B, NMU, DLG2, TMEM184B, CKAP4, DIAPH2, RPIA, CD320,
MGAT4C, MSRA, CLC, HRH4, RNASET2, UBE2S, GNRHR, CD200, PCYT1B, CXCR2, HIRA, AFG3L2, NELL1, HBD, NEB, RAPGEF4, TPD52L2, ZNF787, TAS2R16, E2F1, CDKN2D, PRF1, KCNJ6, PLAUR, TXK,
TMEM151B, FCGR3B, GLS2, GRIN2B, MRPL4, ITIH2, RNF126, KCNJ10, LIN28A, GPX5, ZNF835, TRHDE, AP2S1, SEPTIN9, ECSIT, HGS, CEACAM8, CSNK1E, FST, HAO2, TMPRSS11E, VPREB3, ZNF695, SNU13, GPR22,
RTN3, GNB1, CDH4, MYBPH, P2RY2, BCL11A, PID1, MTMR8, MOBP, ADGRE3, MAP2K2, IFRD1, DDAH1, ZNF204P, ATP1B4, G6PC1, BST1, LSR, PARP8, JUP, OAZ1, ZFP36, ADAP1, HPCAL4, CNKSR2,
NPBWR2, ACTA1, FOXRED2, LGALS4, AP2M1, TRPC5, NAV3, FCER1G, KIAA0408, GNG3, RNF130, KLK10, PPT1, NDUFB4, PHF24, CYP4F3, ATP5F1A, RNF128, MGST2, OR2J2, ITGB1BP2, IFNA10, VPREB1, CHODL, C1orf115,
SLC25A10, LTK, EHD1, SUN2, LRP1B, GTPBP10, LMNA, ZNF391, DPPA4, ASB6, NTAN1, VENTXP1, GPATCH3, PLCL1, TCEAL2, KCTD3, MED20, RPA4, ABHD17A, CPQ, VPS8, KCNJ4, TLK2, GTPBP4, GAL3ST1,
QTRT1, PPP1CC, SRY, LILRB2, LAMP1, PHLDA2, FCGRT, CDC42EP2, PWAR5, SIRT2, FLT1, UCKL1, TBC1D29P, PI3, MC4R, TCF20, MYL11, PEX10, GPR25, IL11, SLITRK3, ZNF257, THPO
